Organism: Homo sapiens
Source: CM4AI KOLF21J CRISPRi Gene Perturbation Atlas, Harmonizome

Up-regulated genes (212):
ABCA8, ABCB11, ADA, ADRA1B, ADRB1, AIPL1, AKR7L, AMER2, APOA2, APOC4, AVP, AWAT2, BAG4, BPIFB1, BRMS1, C11orf16, C12orf56, C7orf57, CAPN2, CAPSL, CASP4, CASQ1, CCNA1, CCNB3, CD5,
CD74, CD8A, CDH13, CDH22, CDH26, CDKN2A, CGA, CLCNKB, CLEC6A, COL9A2, CRYGA, CTAGE9, CTC1, CTF1, CXCL2, CYP4F12, DNAAF8, DPY30, DRICH1, DSG4, EGLN3, EIF2AK3, EIF4EBP1, EPOP, ESPNL,
EXOC3L4, EZHIP, FABP4, FAM178B, FAM181A, FAM216B, FAM78A, FAT2, FGF9, FMOD, FOCAD, FOXA2, FOXF2, FRMPD2, FSHR, GABRR3, GADL1, GALR2, GARIN6, GBA3, GCKR, GDF6, GLIPR1L2, GLUD2, GMNC,
GNRHR, GOLGA6L4, GOLGA8N, GOLM2, GPR68, GSR, HAVCR1, HBD, HCRTR2, HGD, HIC1, HLA-DPA1, HNRNPUL2, HTR6, IFNL3, IFT81, IGSF22, IL37, IL40, ITGA10, KCNE1, KCNJ5, KCNV1, KLF6, KLHDC9,
KLK7, LBP, LEP, LGALS9, LMX1A, LRCH3, LRRC47, LRRC73, LSMEM2, LY6G5C, LY6G6D, LYPD3, MAF, MAGED4, MC5R, MIA, MINAR2, MN1, MROH5, MRPL52, MSMP, MYZAP, NAGS, NF2, NFKB1,
NOX3, NPY2R, NXPH3, OAS1, OCM, OLFML2A, OPTC, OR10A2, OR2B6, OR56A3, OR8D4, OXT, PARVG, PCDHB9, PGA5, PHF24, PHF3, PHOSPHO1, PHOX2A, PIGF, PIK3R6, PIP, PITRM1, PLA2G4C, PLIN1,
PMM1, PNLDC1, PNOC, PROZ, PRSS21, PRSS51, PTH2, RAG2, RASL10A, RDH16, REELD1, ROPN1B, RSAD2, RUNX3, SCN10A, SCUBE2, SDSL, SERPINB4, SERPINB8, SGCG, SH3BP5L, SHE, SIM1, SLC10A6, SLC16A11,
SLC2A2, SLC9A8, SLCO1C1, SLN, SMIM41, SMPD1, SPDYE11, SPDYE6, SPINT3, SPMIP9, SPRR2F, SYCE3, TBX15, TENT5D, TGDS, TGM2, TIPE2, TMEM171, TMEM86A, TMPRSS5, TNFRSF1B, TRAPPC2B, TSSK6, TTC28, USH1G,
VIT, VNN2, VTN, VWA3A, WDR73, WDR87, ZAP70, ZBTB40, ZBTB9, ZNF516, ZNF556, ZNF705D

Silenced gene: TPRA1
